Gene set: AGTR1 knockdown 96h HT29
Species: Homo sapiens
Database: Enrichr library L1000 Kinase and GPCR Perturbations
Set type: genes differentially expressed after knockdown, knockout, mutation or overexpression of the named gene
Resource: https://clue.io/

Up-regulated or higher (300):
RPS4X, WDR33, YJU2, SCARB1, IL21, POMT2, SULT1A1, TRIM28, WDR48, DAPP1, KLHL26, CCDC88C, CD28, ZBTB32, HIVEP2, GP6, NFKBIB, E2F2, YIPF2, BAD, ACSL6, ADRB2, CTNNA3, KHDRBS1, TDRD1,
AP2M1, ETV4, BAZ2B, SLC37A1, P3H3, LEPROT, MTUS1, PRRC2A, MYO1C, ABCG4, MRPL17, NTRK2, USPL1, IPCEF1, CRIP2, JAM3, EEF1A1, PRKCSH, STXBP2, NCOA3, VIP, EML3, TSLIG2, RPS27, COX6A1,
NRG2, ATP6V0E1, NFS1, SRC, RALBP1, PSMC4, MAGEA11, GNL2, DNM1, GTF2E1, RPL39, XPNPEP1, SLC35B1, RPS18, RPL30, RPLP1, IL2, APPBP2, ADD3, USP4, EDEM2, RGS2, WNT10B, HSF2, LYST,
GPER1, SEC31A, TPCN1, RIF1, RAB11FIP2, STC2, PPIL6, NMT1, TCL6, ARC, ENTPD4, POLDIP2, EMC9, ATP13A2, LZTS3, IGF2BP2, FNDC3B, AKR1C2, PLAU, ST3GAL5, GLMN, LOC157562, RNGTT, SAV1, RPL13P5,
SRD5A2, RPS20, CUZD1, TENM4, ALDOA, ABRAXAS2, DTNB, CAPN10, LAMC2, COA4, CTSL, CDH18, TBC1D1, CCDC69, MFGE8, HGD, RALGPS1, INHBA, NUDC, TFEB, CDC42, KRT81, LOC79999, RAB31, R3HCC1,
AIP, POLR2G, ZNHIT2, BTAF1, SMARCC1, GATB, MYCBP, HMGA1, COPZ2, AHDC1, PIGR, RBM42, COQ10B, TASP1, SIRPB1, INPP5A, RGS14, NECTIN2, EIF4EBP1, VIL1, ACBD3, KRT19P2, EPHA3, TNP1, OGFR,
BTN3A2, UBOX5, C11orf68, SETD4, RPL23A, PLPBP, HSPBAP1, NPC1L1, GATD3, SLC4A1, RNF24, RBMX2, NELFA, APC2, VGLL4, RBMS3, RCAN3, GGA2, HLA-DOA, CYP2C18, BRF2, FAM50B, KEAP1, PDK3, XPA,
HOXA7, MUC13, UBR4, CBR4, LOC644450, CCR7, MAFG, NEU2, ENTPD7, RESF1, EAPP, FGFR4, BORCS6, FOSL2, TMEM248, RNASEH2A, TRAF3IP3, WDR4, LOC100131532, HECTD3, MAGEA5P, AKIRIN1, IKZF4, PRDM8, PKN2,
DPH2, EEF1G, BCL2L14, CFAP410, ITGA9, CCDC92, HNRNPUL1, RALGPS2, NPHS1, RBMS1, GPN3, HARS1, ITCH, XBP1, IFT38, MKRN3, RAPSN, MNAT1, EGFR, PTPN2, POMGNT1, SLCO5A1, TPK1, POGZ, GMPPA,
PTCD1, KDM4A, KMT5A, PGS1, ABTB2, TPP2, ATXN2, CRYGD, GLS, C2CD2, ASF1A, GSK3B, FARSA, ABCF3, HOOK1, FKBP14, RBM4, TSKU, OPA3, LRP4, FOXG1, ELF3, PLEKHA2, ELOA, MRPS12,
RAB1B, DDX28, SFI1, HS3ST3B1, LTBP4, KLHL11, FOSL1, ZBTB7A, PPFIA3, TIAM1, ITPA, ABHD18, LOC100506935, DNTTIP2, CCT7, APBA1, USP8, DBP, H2AJ, ECE1, NFIC, KLHL29, CACNA1B, YJU2B, PANK2,
PCNX1, SMOX, LPAL2, MAFK, CCDC85B, BAHCC1, KIF21B, USP39, KDM5A, SDHAF1, F12, RRP1, JADE2, NUP50, PMEPA1, GRPEL1, ZBTB10, CNOT4, RPL7A, LMX1B, SCMH1, PABPC1, HP1BP3, EFHD2, LDLRAD4

Down-regulated or lower (300):
ACTL7A, ADAM17, ADAM18, ADCYAP1R1, ADGRF5, ADPRM, AFF2, ALX3, AMOT, AP4E1, APEH, APH1A, APOL5, ARHGAP1, ARL5A, ARVCF, ASMT, ATP6V0D1, ATXN10, B3GALT1, BMP2K, BPNT1, BRD8, BTBD7, C10orf95,
CAPN2, CASQ1, CCDC177, CCDC82, CCIN, CCNB2, CD248, CDC16, CDC25C, CDC37L1, CDC42BPA, CDC45, CDK7, CENPN, CEP41, CFAP43, CFAP74, CHD9, CHRNA9, CNDP2, CNGB1, CPA4, CRHR2, CSH2, CSNK1G1,
CTNNBIP1, CUL5, CYLC1, CYP1A2, CYP2A13, DCT, DELEC1, DHFR, DIAPH2-AS1, DIAPH3, DLGAP2, DNAAF8, DNAH2, DNAI2, DNALI1, DOT1L, DPYD, DUSP13B, DUSP8, DUX4L8, EFR3B, EGFL6, ELOVL6, ETV3, EXO1,
FAM90A1, FIRRM, FLT4, FNDC8, FSCN3, GABPB1-IT1, GABRA3, GEMIN4, GEMIN8, GH2, GHRH, GJC2, GNAS, GNL3L, GNRH2, GOLGA6A, GPR52, GREB1, GRK1, GRK4, GSG1, GSN-AS1, GUCA1A, GUCY1B2, GYPC,
H1-10, H3-4, H3C7, HCRTR1, HECA, HES2, HEXA-AS1, HGSNAT, HIF3A, HIGD1B, HIRIP3, HLA-A, HLA-DRA, HOXB3, HR44, HSPA8, HTR3A, HTR4, HTT, IGHA1, IL1RAPL1, INPP5D, IRGC, ITGB1, ITGB1BP1,
JAG2, JAK3, JCAD, KCNJ1, KCNK15, KIF2A, KIR2DL3, KIR2DL5A, KIR2DS1, KIR3DX1, KLK15, KRT83, KRTAP9-9, L3MBTL1, LATS1, LCOR, LENEP, LGALS13, LOC100129648, LOC100131298, LOC100287483, LOC100507164, LOC92249, LTB4R2, MADCAM1,
MAPT, MC5R, METAP2, METTL25B, MIS12, MROH7, MRPL20, MRS2, MSH4, MTMR14, MTOR, MYCNOS, MYO3A, MYO5A, NAG18, NBR2, NCAPH, NDUFAF5, NEK2, NHERF2, NHERF4, NPAP1, NPPA, NPVF, NRDE2,
NRP1, NRP2, NRXN3, NSD2, NTN1, NTNG1, NUP88, OPRK1, OR1D2, OR2B2, OR2B6, OR3A1, OR52A1, OTULINL, PAFAH1B1, PAX3, PCDH11X, PCDH11Y, PCDHGA11, PCDHGA3, PCDHGB6, PCLO, PDE6A, PGK2, PHLPP2,
PIGQ, PITPNM3, PNLIPRP1, POPDC2, POU2F3, PPP1R2C, PPP2R5A, PREX2, PRKAR1B, PRMT8, PRP4K, PRPS1L1, PSMC2, PTGDR, PTH, PUM3, PVT1, PWP1, PYGO1, QRICH1, RANBP10, RASGRF1, RB1, RBL1, RBM12B-AS1,
RBM5, REEP5, REG1CP, RELN, RFXAP, RGSL1, RLBP1, ROBO4, RPRD1A, RRH, RTEL1, RXFP3, SCARF1, SERP1, SH3GL3, SLC24A1, SLC24A2, SLC2A4, SLC38A4, SLC4A10, SLC5A12, SLC9A6, SLCO2B1, SPATA6L, SPG21,
SPTLC3, SRD5A3, SRPRA, STAB1, STARD3, SYN1, TAAR5, TACR1, TAL1, TAS2R13, TAS2R7, TBC1D9B, TBKBP1, TCAP, TEF, TEX11, TGM4, THAP10, TINF2, TNK1, TNP2, TRPM1, TSBP1, TSG101, TSHZ2,
TSPAN2, TSR3, TTC12, UBA5, UBQLN3, ULK2, UMPS, UNC93A, USP2, USP34, VPS50, WNT1, WNT3, YEATS4, ZFP37, ZNF174, ZNF208, ZNF3, ZNF365, ZNF41, ZNF442, ZNF507, ZNF639, ZNF682, ZNF839
